Mozavaptan_SW 1271
Homo sapiens, Harmonizome dataset Tahoe Therapeutics Tahoe 100M Perturbation Atlas

Mozavaptan perturbation in SW 1271 cell line (Tahoe Therapeutics)

Set type: drug perturbation
Association: gene-drug perturbation associations by differential expression of gene following drug perturbation
Measurement: gene expression by RNA-seq

Increased expression (100):
- HSP90AB1 (heat shock protein 90 alpha family class B member 1)
- BIRC3 (baculoviral IAP repeat containing 3)
- PKM (pyruvate kinase M1/2)
- ENO1 (enolase 1)
- HNRNPA2B1 (heterogeneous nuclear ribonucleoprotein A2/B1)
- LDHA (lactate dehydrogenase A)
- HSP90AA1 (heat shock protein 90 alpha family class A member 1)
- ERO1A (endoplasmic reticulum oxidoreductase 1 alpha)
- MACF1 (microtubule actin crosslinking factor 1)
- ZC3HAV1 (zinc finger CCCH-type containing, antiviral 1)
- GOLGA4 (golgin A4)
- POTEF (POTE ankyrin domain family member F)
- KIF5B (kinesin family member 5B)
- SPAG9 (sperm associated antigen 9)
- HNRNPU (heterogeneous nuclear ribonucleoprotein U)
- HOOK2 (hook microtubule tethering protein 2)
- NAP1L1 (nucleosome assembly protein 1 like 1)
- TOP2A (DNA topoisomerase II alpha)
- RPS3 (ribosomal protein S3)
- PABPC1 (poly(A) binding protein cytoplasmic 1)
- TPI1 (triosephosphate isomerase 1)
- BHLHE40 (basic helix-loop-helix family member e40)
- FNDC3B (fibronectin type III domain containing 3B)
- GBE1 (1,4-alpha-glucan branching enzyme 1)
- PHC3 (polyhomeotic homolog 3)
- ZNF292 (zinc finger protein 292)
- NPM1 (nucleophosmin 1)
- RPL26 (ribosomal protein L26)
- YWHAG (tyrosine 3-monooxygenase/tryptophan 5-monooxygenase activation protein gamma)
- NCOR1 (nuclear receptor corepressor 1)
- KDM6A (lysine demethylase 6A)
- PPP6R3 (protein phosphatase 6 regulatory subunit 3)
- FMNL2 (formin like 2)
- HSPA8 (heat shock protein family A (Hsp70) member 8)
- YWHAZ (tyrosine 3-monooxygenase/tryptophan 5-monooxygenase activation protein zeta)
- WAC (WW domain containing adaptor with coiled-coil)
- MYH9 (myosin heavy chain 9)
- SPTBN1 (spectrin beta, non-erythrocytic 1)
- SEC24A (SEC24 homolog A, COPII component)
- PTPN11 (protein tyrosine phosphatase non-receptor type 11)
- MGAT5 (alpha-1,6-mannosylglycoprotein 6-beta-N-acetylglucosaminyltransferase)
- ADM (adrenomedullin)
- AKT3 (AKT serine/threonine kinase 3)
- LMO7 (LIM domain 7)
- ESYT2 (extended synaptotagmin 2)
- HNRNPK (heterogeneous nuclear ribonucleoprotein K)
- PPP1R12A (protein phosphatase 1 regulatory subunit 12A)
- HSPA5 (heat shock protein family A (Hsp70) member 5)
- HNRNPH1 (heterogeneous nuclear ribonucleoprotein H1)
- BZW1 (basic leucine zipper and W2 domains 1)
- RAB6A (RAB6A, member RAS oncogene family)
- CKAP5 (cytoskeleton associated protein 5)
- RB1CC1 (RB1 inducible coiled-coil 1)
- NCKAP1 (NCK associated protein 1)
- CSNK1A1 (casein kinase 1 alpha 1)
- CHMP4B (charged multivesicular body protein 4B)
- KDM2A (lysine demethylase 2A)
- NUP58 (nucleoporin 58)
- HIVEP2 (HIVEP zinc finger 2)
- TAF1D (TATA-box binding protein associated factor, RNA polymerase I subunit D)
- CAPRIN2 (caprin family member 2)
- MRE11 (MRE11 double strand break repair nuclease)
- RPL37A (ribosomal protein L37a)
- PICALM (phosphatidylinositol binding clathrin assembly protein)
- NR1D2 (nuclear receptor subfamily 1 group D member 2)
- ANKRD36 (ankyrin repeat domain 36)
- ASPH (aspartate beta-hydroxylase)
- NFAT5 (nuclear factor of activated T cells 5)
- ZNF638 (zinc finger protein 638)
- CTNNB1 (catenin beta 1)
- CALM2 (calmodulin 2)
- LPP (LIM domain containing preferred translocation partner in lipoma)
- FBXL5 (F-box and leucine rich repeat protein 5)
- MPRIP (myosin phosphatase Rho interacting protein)
- SMC4 (structural maintenance of chromosomes 4)
- PUM2 (pumilio RNA binding family member 2)
- SF3B1 (splicing factor 3b subunit 1)
- CLTC (clathrin heavy chain)
- RAD23B (RAD23 nucleotide excision repair protein B)
- CEP250 (centrosomal protein 250)
- RPS12 (ribosomal protein S12)
- AKAP13 (A-kinase anchoring protein 13)
- TXNIP (thioredoxin interacting protein)
- NF1 (neurofibromin 1)
- TOP2B (DNA topoisomerase II beta)
- AFF4 (ALF transcription elongation factor 4)
- CTNNA1 (catenin alpha 1)
- ARHGAP26 (Rho GTPase activating protein 26)
- YWHAE (tyrosine 3-monooxygenase/tryptophan 5-monooxygenase activation protein epsilon)
- MORF4L2 (mortality factor 4 like 2)
- CCNL1 (cyclin L1)
- CELF1 (CUGBP Elav-like family member 1)
- CIB1 (calcium and integrin binding 1)
- BNIP3L (BCL2 interacting protein 3 like)
- OGA (O-GlcNAcase)
- ATP13A3 (ATPase 13A3)
- DERA (deoxyribose-phosphate aldolase)
- CXCL8 (C-X-C motif chemokine ligand 8)
- UBR4 (ubiquitin protein ligase E3 component n-recognin 4)
- ZEB1 (zinc finger E-box binding homeobox 1)

Decreased expression (100):
- GAPDH (glyceraldehyde-3-phosphate dehydrogenase)
- PHLDB2 (pleckstrin homology like domain family B member 2)
- SVIL (supervillin)
- OSMR (oncostatin M receptor)
- SMYD3 (SET and MYND domain containing 3)
- IGFBP3 (insulin like growth factor binding protein 3)
- JMJD1C (jumonji domain containing 1C)
- VCL (vinculin)
- TGFBR2 (transforming growth factor beta receptor 2)
- VIM (vimentin)
- ANXA2 (annexin A2)
- TMEM123 (transmembrane protein 123)
- FBXL2 (F-box and leucine rich repeat protein 2)
- AHNAK (AHNAK nucleoprotein)
- HLA-C (major histocompatibility complex, class I, C)
- LOC112694756 (uncharaterized LOC112694756)
- DSCAM (DS cell adhesion molecule)
- GNAQ (G protein subunit alpha q)
- ZCCHC7 (zinc finger CCHC-type containing 7)
- EGR1 (early growth response 1)
- IER3 (immediate early response 3)
- MAP1B (microtubule associated protein 1B)
- REV3L (REV3 like, DNA directed polymerase zeta catalytic subunit)
- ADNP (activity dependent neuroprotector homeobox)
- MAP3K5 (mitogen-activated protein kinase kinase kinase 5)
- NUCKS1 (nuclear casein kinase and cyclin dependent kinase substrate 1)
- NFE2L2 (NFE2 like bZIP transcription factor 2)
- POLR2A (RNA polymerase II subunit A)
- ETF1 (eukaryotic translation termination factor 1)
- ZC3H12C (zinc finger CCCH-type containing 12C)
- AKAP12 (A-kinase anchoring protein 12)
- SEMA3C (semaphorin 3C)
- TRIO (trio Rho guanine nucleotide exchange factor)
- SLC25A37 (solute carrier family 25 member 37)
- BRAF (B-Raf proto-oncogene, serine/threonine kinase)
- ARHGEF28 (Rho guanine nucleotide exchange factor 28)
- DGKD (diacylglycerol kinase delta)
- ERCC6L2 (ERCC excision repair 6 like 2)
- RBM39 (RNA binding motif protein 39)
- EIF3A (eukaryotic translation initiation factor 3 subunit A)
- NABP1 (nucleic acid binding protein 1)
- TMSB10 (thymosin beta 10)
- TOM1L2 (target of myb1 like 2 membrane trafficking protein)
- PRH1 (proline rich protein HaeIII subfamily 1)
- NR3C1 (nuclear receptor subfamily 3 group C member 1)
- LMAN1 (lectin, mannose binding 1)
- TCF12 (transcription factor 12)
- ZNF438 (zinc finger protein 438)
- SCAPER (S-phase cyclin A associated protein in the ER)
- RAD51B (RAD51 paralog B)
- PRKD1 (protein kinase D1)
- TUBB4B (tubulin beta 4B class IVb)
- RHEB (Ras homolog, mTORC1 binding)
- NLK (nemo like kinase)
- PDE4D (phosphodiesterase 4D)
- CBFA2T2 (CBFA2/RUNX1 partner transcriptional co-repressor 2)
- IMMP2L (inner mitochondrial membrane peptidase subunit 2)
- HM13 (histocompatibility minor 13)
- TAF15 (TATA-box binding protein associated factor 15)
- DIDO1 (death inducer-obliterator 1)
- PPP2CA (protein phosphatase 2 catalytic subunit alpha)
- BMPR2 (bone morphogenetic protein receptor type 2)
- CCNI (cyclin I)
- FKBP10 (FKBP prolyl isomerase 10)
- SPG11 (SPG11 vesicle trafficking associated, spatacsin)
- NALCN (sodium leak channel, non-selective)
- CLASP2 (cytoplasmic linker associated protein 2)
- BSG (basigin (Ok blood group))
- CREBBP (CREB binding lysine acetyltransferase)
- PAN3 (poly(A) specific ribonuclease subunit PAN3)
- RAB27A (RAB27A, member RAS oncogene family)
- IL1RAP (interleukin 1 receptor accessory protein)
- MAP4K3 (mitogen-activated protein kinase kinase kinase kinase 3)
- KMT2A (lysine methyltransferase 2A)
- CENPP (centromere protein P)
- TTC3 (tetratricopeptide repeat domain 3)
- RPLP0 (ribosomal protein lateral stalk subunit P0)
- BRWD1 (bromodomain and WD repeat domain containing 1)
- TPT1 (tumor protein, translationally-controlled 1)
- SLC36A4 (solute carrier family 36 member 4)
- ACTG1 (actin gamma 1)
- HERC4 (HECT and RLD domain containing E3 ubiquitin protein ligase 4)
- SENP5 (SUMO specific peptidase 5)
- SERPINA2 (serpin family A member 2 (gene/pseudogene))
- WDPCP (WD repeat containing planar cell polarity effector)
- FAF2 (Fas associated factor family member 2)
- ESF1 (ESF1 nucleolar pre-rRNA processing protein)
- NCEH1 (neutral cholesterol ester hydrolase 1)
- AFTPH (aftiphilin)
- LDLR (low density lipoprotein receptor)
- RAB7A (RAB7A, member RAS oncogene family)
- WSB1 (WD repeat and SOCS box containing 1)
- P4HB (prolyl 4-hydroxylase subunit beta)
- SKIL (SKI like proto-oncogene)
- UBE2R2 (ubiquitin conjugating enzyme E2 R2)
- ADIPOR2 (adiponectin receptor 2)
- CEP295 (centrosomal protein 295)
- PHACTR4 (phosphatase and actin regulator 4)
- NFKBIZ (NFKB inhibitor zeta)
- TLE5 (TLE family member 5, transcriptional modulator)
